SMIM20
Homo sapiens, CM4AI KOLF21J CRISPRi Gene Perturbation Atlas, Harmonizome

Up-regulated genes (212):
SHISA8, PRSS55, HES3, ADAP1, CSRNP1, SPINK14, PRMT8, PKD2L1, TM4SF5, CYP2W1, RAB9B, TEKT2, SFSWAP, FUOM, CCDC27, PRSS23, SCRT1, AMDHD1, TUBA8, CXCL13, TMC2, SRGN, TM4SF1, NR2C2, GLS,
GCOM1, TMEM40, NRSN1, RBL1, HNRNPA2B1, TPRX1, CRMP1, LRCH2, GTF2IRD2, SPATA9, SAV1, TFEC, S100Z, CTXN2, NPIPA7, SNX29, GPR52, UBQLN2, COX4I2, A1CF, CFLAR, ADH1A, KLRF1, PRTG, PLA2G2F,
NIPAL4, CA1, CELA2A, SLFN12L, IL16, CHRNB1, SP100, SERPINB12, NPY2R, ZPLD1, TFAP2E, HMX2, SDF2, RSPH4A, SYCP1, TTC22, FAM181B, DLL4, OPN1SW, H3C13, ZC3H11D, LRG1, STK25, CD69, LRRN4,
DSG1, SAA4, RNF39, SLC23A3, GMCL2, SLC22A13, TTC16, CDKN2A, TRIM29, IRF4, ORAI3, PLP1, NME4, OR52H1, WDR64, ARHGDIB, SLC36A2, PPP4R4, FRMD5, DPP10, BMP1, SPEM1, PRSS41, NDST4, SMIM32,
ATP6V0A4, SLC7A4, FABP5, FUT5, CAMP, SH2D7, WFDC8, FAM90A11, SLC5A7, SIRAL1, SLC30A10, ST6GALNAC2, PSMA6, KRT222, MBLAC1, CFP, FOXC2, OXTR, GID8, SYNGR4, OR6B1, CDRT4, ADTRP, SPINK6, IL31RA,
RHOA, KASH5, BSND, BAIAP3, MEIOC, CEP295, ZNF441, TCEA3, KBTBD13, FAM90A26, OIT3, TNFSF15, TNFRSF13B, DYDC1, IL36R, DIRAS2, BNC1, KYNU, PAX9, SOST, LAT, OCM, GJC2, FES, WRAP73,
POLA2, ATP6AP1, ZFHX2, NR3C1, GFI1B, COL17A1, HGD, PRDM16, PRELID3B, ANGPTL3, NDUFAF1, FGF1, CH25H, SPMAP2, SPMIP9, IL19, HHEX, KATNAL2, GPR35, C15orf62, PARP16, ZAR1, SDK2, TCTA, TXNDC8,
RFT1, RSAD2, CIMIP2B, CTRC, SPAG6, HTR3C, TEX35, RAB44, ASCL1, CXorf65, ZNF436, C7, C5orf46, GPR151, SPATA31G1, NHLRC1, ADM, TMEM191B, NUDT22, GJA10, MROH7, MYPN, MMP12, ATP6V0D2, H4C15,
PTCH2, LILRB3, C1QL2, DRD5, AP3B2, ST6GALNAC1, RPL7A, FAU, ERVW-1, CD226, IER3IP1, SPN
